Organism: Homo sapiens
Source: Harmonizome dataset CM4AI KOLF21J CRISPRi Gene Perturbation Atlas
Set type: gene perturbation
Association: gene-gene perturbation associations by differential expression of gene A following perturbation of gene B
Measurement: gene expression by RNA-seq

Increased expression (228):
SERPINC1, CCR3, NXPE1, ARHGEF38, CLIC5, SYT15, MR1, TNNI1, LRRC72, OR56A3, GFRA3, ICAM5, CBX8, APOC2, CDH10, TNR, STKLD1, MIP, CAPN9, MORN5, CCDC78, FGF16, UBE2L5, FLACC1, CLXN,
AGBL1, EXOC1L, PLGLB1, PHF24, TMEM217, KNG1, TNS4, RNF39, SLC5A1, SLAMF6, GPR55, SDR9C7, AGTR1, TSHB, LAX1, TRMT61B, INHBB, MS4A4A, THRSP, BSND, CD19, ASB10, RSPO3, KCNE2, OPRL1,
SP7, C11orf87, HAS1, MYEOV, TYRP1, CSTL1, SLC25A41, MUC6, FOXA1, WNT3A, DPEP2, SLC4A9, CASP5, AADACL2, USP50, COL20A1, SAXO5, ACSL5, BDKRB2, FOXC2, TSPAN8, LY6H, GNB1L, GATA4, CSAG2,
OTOF, EIF2S3B, PWWP3B, LOC114841035, OR56B2, SPATA31H1, PRR20G, CFAP97D2, GNG5B, HOATZ, PLAAT2, HNF1B, GDF7, IRF8, TUBA3E, WDR38, IZUMO4, OR2A1, OR2A25, SLC22A16, PLVAP, TRIM60, TNFRSF17, CHRD, STARD6,
S100B, CDKN2A, CDSN, TPTE, C10orf62, CATSPERD, SPMIP11, FAM187B, SLCO1C1, PDCD1, SGPL1, ARHGAP20, KLHL6, AQP7, NANOGNB, BPIFB1, GLT1D1, CD52, TOPAZ1, ACKR1, LYZL4, LY6G5C, PPY, ZBED6, ZNF534,
CHRM1, PPEF2, AMER3, NUTM2B, CKAP5, BAHCC1, MAGED4B, CDH17, LY6G6D, SLN, SERPINB7, TBKBP1, DRC1, OR52N5, EIF4E1B, GDPD2, CLEC9A, IL40, ISLR, ISL1, COMP, TEKT5, KLK15, CHRNA6, TBX1,
ABCB1, CHST5, SP6, ABCG5, KRTAP13-1, CTAG2, SOST, CYP4B1, PRSS21, IL2RG, OR6J1, ATOH1, FAM9B, OIT3, MYL7, COL15A1, KCNK15, TTLL8, AHSG, SOWAHB, ASCL1, BANF2, ANGPTL5, FRMPD3, ALDH1A2,
LRRC37A2, PPIL2, AZU1, MYD88, GALNT17, YOD1, GPC3, CORO1A, CLK2, GRN, NPY, PNPLA3, ZNF843, TOP2A, RETREG2, TAB3, FDX2, IMP3, BACH1, COPS6, RAMACL, CD1D, NRG2, AIFM3, AP1M1,
LENG9, PACSIN3, ADGRL1, ECSCR, PIF1, TAP1, MTG1, ANO9, MAX, MAP3K15, PPP1R13B, H4C9, DST, STK32C, AURKA, SLC16A2, ZNF57, TSEN34, SNAP29, TRIM2, PAPOLG, ACTR6, COG3, GLTP, CAPZB,
CORO2A, KCNN3, ATF7

Decreased expression (116):
- LCP1 (lymphocyte cytosolic protein 1)
- SLC5A2 (solute carrier family 5 member 2)
- TENT5C (terminal nucleotidyltransferase 5C)
- OTX1 (orthodenticle homeobox 1)
- CYP3A7 (cytochrome P450 family 3 subfamily A member 7)
- SCTR (secretin receptor)
- CPLX1 (complexin 1)
- RPLP1 (ribosomal protein lateral stalk subunit P1)
- CARD6 (caspase recruitment domain family member 6)
- AREL1 (apoptosis resistant E3 ubiquitin protein ligase 1)
- RAI2 (retinoic acid induced 2)
- CNBD1 (cyclic nucleotide binding domain containing 1)
- NACA2 (nascent polypeptide associated complex subunit alpha 2)
- AGBL4 (AGBL carboxypeptidase 4)
- CD300A (CD300a molecule)
- NWD1 (NACHT and WD repeat domain containing 1)
- WAS (WASP actin nucleation promoting factor)
- HRC (histidine rich calcium binding protein)
- NRGN (neurogranin)
- CCDC38 (coiled-coil domain containing 38)
- ZNF324B (zinc finger protein 324B)
- MOGAT3 (monoacylglycerol O-acyltransferase 3)
- PGM5 (phosphoglucomutase 5)
- PTGER2 (prostaglandin E receptor 2)
- EBF3 (EBF transcription factor 3)
- CCDC152 (coiled-coil domain containing 152)
- RAB40A (RAB40A, member RAS oncogene family)
- NPNT (nephronectin)
- STYK1 (STY kinase 1)
- CTSK (cathepsin K)
- PGA5 (pepsinogen A5)
- CLUL1 (clusterin like 1)
- FMOD (fibromodulin)
- DEFB108B (defensin beta 108B)
- C10orf105 (chromosome 10 open reading frame 105)
- PEAK3 (PEAK family member 3)
- B4GALNT1 (beta-1,4-N-acetyl-galactosaminyltransferase 1)
- KNTC1 (kinetochore associated 1)
- HRH2 (histamine receptor H2)
- SV2C (synaptic vesicle glycoprotein 2C)
- CRY1 (cryptochrome circadian regulator 1)
- AKAP8 (A-kinase anchoring protein 8)
- SLC52A1 (solute carrier family 52 member 1)
- OR2A5 (olfactory receptor family 2 subfamily A member 5)
- PCDHGA2 (protocadherin gamma subfamily A, 2)
- KLK13 (kallikrein related peptidase 13)
- DUSP13B (dual specificity phosphatase 13B)
- UPK1B (uroplakin 1B)
- INSYN2B (inhibitory synaptic factor family member 2B)
- CHRNA9 (cholinergic receptor nicotinic alpha 9 subunit)
- S1PR2 (sphingosine-1-phosphate receptor 2)
- NFXL1 (nuclear transcription factor, X-box binding like 1)
- ATF7IP2 (activating transcription factor 7 interacting protein 2)
- ARAP2 (ArfGAP with RhoGAP domain, ankyrin repeat and PH domain 2)
- UNC119B (unc-119 lipid binding chaperone B)
- ZNF107 (zinc finger protein 107)
- ATP2C1 (ATPase secretory pathway Ca2+ transporting 1)
- DNAAF3 (dynein axonemal assembly factor 3)
- LANCL1 (LanC like glutathione S-transferase 1)
- MCM10 (minichromosome maintenance 10 replication initiation factor)
- CREBZF (CREB/ATF bZIP transcription factor)
- PPP3R1 (protein phosphatase 3 regulatory subunit B, alpha)
- JHY (junctional cadherin complex regulator)
- POPDC3 (popeye domain cAMP effector 3)
- C1QTNF12 (C1q and TNF related 12)
- IFI6 (interferon alpha inducible protein 6)
- EXOSC9 (exosome component 9)
- CCDC60 (coiled-coil domain containing 60)
- CCDC92 (coiled-coil domain containing 92)
- MBOAT7 (membrane bound acylglycerophosphatidylinositol O-acyltransferase MBOAT7)
- RPS14 (ribosomal protein S14)
- B3GNT7 (UDP-GlcNAc:betaGal beta-1,3-N-acetylglucosaminyltransferase 7)
- SEPTIN7 (septin 7)
- TIMM29 (translocase of inner mitochondrial membrane 29)
- ELP1 (elongator acetyltransferase complex subunit 1)
- TRIM32 (tripartite motif containing 32)
- ATAD5 (ATPase family AAA domain containing 5)
- ADIRF (adipogenesis regulatory factor)
- ELP5 (elongator acetyltransferase complex subunit 5)
- WDR93 (WD repeat domain 93)
- FOXO3B (forkhead box O3B)
- FOXD3 (forkhead box D3)
- GGA3 (golgi associated, gamma adaptin ear containing, ARF binding protein 3)
- IDO1 (indoleamine 2,3-dioxygenase 1)
- MSANTD3 (Myb/SANT DNA binding domain containing 3)
- HAUS8 (HAUS augmin like complex subunit 8)
- NECTIN3 (nectin cell adhesion molecule 3)
- PBX3 (PBX homeobox 3)
- HLA-B (major histocompatibility complex, class I, B)
- SEZ6 (seizure related 6 homolog)
- ERI2 (ERI1 exoribonuclease family member 2)
- TERF1 (telomeric repeat binding factor 1)
- MMP24 (matrix metallopeptidase 24)
- TXNDC17 (thioredoxin domain containing 17)
- TMEM63C (transmembrane protein 63C)
- PLA2G6 (phospholipase A2 group VI)
- TCF7L2 (transcription factor 7 like 2)
- PGBD2 (piggyBac transposable element derived 2)
- PRMT1 (protein arginine methyltransferase 1)
- CACNA1I (calcium voltage-gated channel subunit alpha1 I)
- PROB1 (proline rich basic protein 1)
- TTI2 (TELO2 interacting protein 2)
- TEF (TEF transcription factor, PAR bZIP family member)
- DCX (doublecortin)
- AFF2 (ALF transcription elongation factor 2)
- PCMT1 (protein-L-isoaspartate (D-aspartate) O-methyltransferase)
- PLEKHM1 (pleckstrin homology and RUN domain containing M1)
- FBXO9 (F-box protein 9)
- PMPCA (peptidase, mitochondrial processing subunit alpha)
- MMACHC (metabolism of cobalamin associated C)
- IKZF2 (IKAROS family zinc finger 2)
- ZNF516 (zinc finger protein 516)
- SYNCRIP (synaptotagmin binding cytoplasmic RNA interacting protein)
- S100A13 (S100 calcium binding protein A13)
- SRXN1 (sulfiredoxin 1)
- LZTS2 (leucine zipper tumor suppressor 2)

Gene set: GALR2
galanin receptor 2. Galanin is an important neuromodulator present in the brain, gastrointestinal system, and hypothalamopituitary axis. It is a 30-amino acid non-C-terminally amidated peptide that potently stimulates growth hormone secretion, inhibits cardiac vagal slowing of heart rate, abolishes sinus arrhythmia, and inhibits postprandial gastrointestinal motility. The actions of galanin are mediated through interaction with specific membrane receptors that are members of the 7-transmembrane family of G protein-coupled receptors. GALR2 interacts with the N-terminal residues of the galanin peptide. The primary signaling mechanism for GALR2 is through the phospholipase C/protein kinase C pathway (via Gq), in contrast to GALR1, which communicates its intracellular signal by inhibition of adenylyl cyclase through Gi. However, it has been demonstrated that GALR2 couples efficiently to both the Gq and Gi proteins to simultaneously activate 2 independent signal transduction pathways. [provided by RefSeq, Jul 2008] (NCBI Entrez Gene Database, 8811)
